Organism: Homo sapiens
Source: Harmonizome dataset Tahoe Therapeutics Tahoe 100M Perturbation Atlas
Set type: drug perturbation
Association: gene-drug perturbation associations by differential expression of gene following drug perturbation
Measurement: gene expression by RNA-seq

Increased expression (100):
- PDE4D (phosphodiesterase 4D)
- EFNA5 (ephrin A5)
- GRB10 (growth factor receptor bound protein 10)
- AKAP12 (A-kinase anchoring protein 12)
- ITGA2 (integrin subunit alpha 2)
- THSD4 (thrombospondin type 1 domain containing 4)
- ARHGAP26 (Rho GTPase activating protein 26)
- GPRC5A (G protein-coupled receptor class C group 5 member A)
- CYP24A1 (cytochrome P450 family 24 subfamily A member 1)
- UACA (uveal autoantigen with coiled-coil domains and ankyrin repeats)
- CEMIP (cell migration inducing hyaluronidase 1)
- PDE10A (phosphodiesterase 10A)
- CA12 (carbonic anhydrase 12)
- KLF7 (KLF transcription factor 7)
- FLNB (filamin B)
- SMAD3 (SMAD family member 3)
- AXL (AXL receptor tyrosine kinase)
- MCL1 (MCL1 apoptosis regulator, BCL2 family member)
- GPCPD1 (glycerophosphocholine phosphodiesterase 1)
- MSN (moesin)
- PLOD2 (procollagen-lysine,2-oxoglutarate 5-dioxygenase 2)
- PRAG1 (PEAK1 related, kinase-activating pseudokinase 1)
- CMIP (c-Maf inducing protein)
- FNDC3B (fibronectin type III domain containing 3B)
- NDRG1 (N-myc downstream regulated 1)
- DCBLD2 (discoidin, CUB and LCCL domain containing 2)
- TNIP1 (TNFAIP3 interacting protein 1)
- ITGB1 (integrin subunit beta 1)
- MYADM (myeloid associated differentiation marker)
- DGKD (diacylglycerol kinase delta)
- RIN2 (Ras and Rab interactor 2)
- TGM2 (transglutaminase 2)
- PABPC1 (poly(A) binding protein cytoplasmic 1)
- KDM7A (lysine demethylase 7A)
- IMMP2L (inner mitochondrial membrane peptidase subunit 2)
- TXNRD1 (thioredoxin reductase 1)
- IGFBP3 (insulin like growth factor binding protein 3)
- RABGAP1L (RAB GTPase activating protein 1 like)
- NPAS2 (neuronal PAS domain protein 2)
- LGR4 (leucine rich repeat containing G protein-coupled receptor 4)
- C1D (C1D nuclear receptor corepressor)
- PCBP2 (poly(rC) binding protein 2)
- BCL2L1 (BCL2 like 1)
- SHB (SH2 domain containing adaptor protein B)
- FTH1 (ferritin heavy chain 1)
- OSMR (oncostatin M receptor)
- MAP1B (microtubule associated protein 1B)
- EEF2 (eukaryotic translation elongation factor 2)
- FAM107B (family with sequence similarity 107 member B)
- NRP1 (neuropilin 1)
- RTN4 (reticulon 4)
- EHBP1 (EH domain binding protein 1)
- TNS1 (tensin 1)
- MAML3 (mastermind like transcriptional coactivator 3)
- KIRREL3 (kirre like nephrin family adhesion molecule 3)
- TANC2 (tetratricopeptide repeat, ankyrin repeat and coiled-coil containing 2)
- P3H2 (prolyl 3-hydroxylase 2)
- VPS13C (vacuolar protein sorting 13 homolog C)
- RPL3 (ribosomal protein L3)
- MLKL (mixed lineage kinase domain like pseudokinase)
- ZFP36 (ZFP36 zinc finger CCCH-type)
- PTBP3 (polypyrimidine tract binding protein 3)
- NR3C1 (nuclear receptor subfamily 3 group C member 1)
- TBC1D5 (TBC1 domain family member 5)
- RUNX1 (RUNX family transcription factor 1)
- FAM13A (family with sequence similarity 13 member A)
- PFKFB3 (6-phosphofructo-2-kinase/fructose-2,6-biphosphatase 3)
- NPC1 (NPC intracellular cholesterol transporter 1)
- DOCK5 (dedicator of cytokinesis 5)
- WWC1 (WW and C2 domain containing 1)
- AOPEP (aminopeptidase O (putative))
- PFKP (phosphofructokinase, platelet)
- PTPN12 (protein tyrosine phosphatase non-receptor type 12)
- SMYD3 (SET and MYND domain containing 3)
- SPTBN1 (spectrin beta, non-erythrocytic 1)
- EXOC6B (exocyst complex component 6B)
- CEP170 (centrosomal protein 170)
- SIN3A (SIN3 transcription regulator family member A)
- DENND4C (DENN domain containing 4C)
- EZR (ezrin)
- RAI14 (retinoic acid induced 14)
- ITGB5 (integrin subunit beta 5)
- PHF21A (PHD finger protein 21A)
- ESYT2 (extended synaptotagmin 2)
- ADAM9 (ADAM metallopeptidase domain 9)
- SRPK2 (SRSF protein kinase 2)
- DDX60L (DExD/H-box 60 like)
- LAMA5 (laminin subunit alpha 5)
- SMG6 (SMG6 nonsense mediated mRNA decay factor)
- AGAP1 (ArfGAP with GTPase domain, ankyrin repeat and PH domain 1)
- GRAMD1B (GRAM domain containing 1B)
- NGLY1 (N-glycanase 1)
- SRRM2 (serine/arginine repetitive matrix 2)
- RAB27B (RAB27B, member RAS oncogene family)
- KANSL1 (KAT8 regulatory NSL complex subunit 1)
- MYH9 (myosin heavy chain 9)
- CDC42BPB (CDC42 binding protein kinase beta)
- SLC35F3 (solute carrier family 35 member F3)
- DPY19L1 (dpy-19 like C-mannosyltransferase 1)
- MTCL1 (microtubule crosslinking factor 1)

Decreased expression (100):
- TMSB10 (thymosin beta 10)
- ACTG1 (actin gamma 1)
- GAPDH (glyceraldehyde-3-phosphate dehydrogenase)
- VCL (vinculin)
- FTL (ferritin light chain)
- TPT1 (tumor protein, translationally-controlled 1)
- ALCAM (activated leukocyte cell adhesion molecule)
- HSPA5 (heat shock protein family A (Hsp70) member 5)
- ZSWIM6 (zinc finger SWIM-type containing 6)
- HSP90B1 (heat shock protein 90 beta family member 1)
- INTS6 (integrator complex subunit 6)
- VIM (vimentin)
- PDLIM5 (PDZ and LIM domain 5)
- RPS24 (ribosomal protein S24)
- RPLP1 (ribosomal protein lateral stalk subunit P1)
- SP100 (SP100 nuclear body protein)
- ERN1 (endoplasmic reticulum to nucleus signaling 1)
- NCOA7 (nuclear receptor coactivator 7)
- AADAC (arylacetamide deacetylase)
- HNRNPA2B1 (heterogeneous nuclear ribonucleoprotein A2/B1)
- AHNAK (AHNAK nucleoprotein)
- NAP1L1 (nucleosome assembly protein 1 like 1)
- CD55 (CD55 molecule (Cromer blood group))
- RPS6 (ribosomal protein S6)
- SQSTM1 (sequestosome 1)
- PALLD (palladin, cytoskeletal associated protein)
- KYNU (kynureninase)
- RPS19 (ribosomal protein S19)
- EIF1 (eukaryotic translation initiation factor 1)
- RPL23 (ribosomal protein L23)
- EXT1 (exostosin glycosyltransferase 1)
- HERC4 (HECT and RLD domain containing E3 ubiquitin protein ligase 4)
- ABTB2 (ankyrin repeat and BTB domain containing 2)
- LDHA (lactate dehydrogenase A)
- RPL26 (ribosomal protein L26)
- RPS8 (ribosomal protein S8)
- HIVEP2 (HIVEP zinc finger 2)
- PTMA (prothymosin alpha)
- RPL12 (ribosomal protein L12)
- FBXO11 (F-box protein 11)
- SOD2 (superoxide dismutase 2)
- RPS16 (ribosomal protein S16)
- KRT81 (keratin 81)
- MKLN1 (muskelin 1)
- PTGS2 (prostaglandin-endoperoxide synthase 2)
- BZW1 (basic leucine zipper and W2 domains 1)
- RIGI (RNA sensor RIG-I)
- GFPT1 (glutamine--fructose-6-phosphate transaminase 1)
- RPS27A (ribosomal protein S27a)
- S100A10 (S100 calcium binding protein A10)
- RPL19 (ribosomal protein L19)
- ABL2 (ABL proto-oncogene 2, non-receptor tyrosine kinase)
- IER3 (immediate early response 3)
- ARL6IP1 (ARL6 interacting reticulophagy regulator 1)
- RPL35A (ribosomal protein L35a)
- SPAG9 (sperm associated antigen 9)
- RAB1A (RAB1A, member RAS oncogene family)
- USP53 (ubiquitin specific peptidase 53)
- SLCO1B3-SLCO1B7 (SLCO1B3-SLCO1B7 readthrough)
- RAP1B (RAP1B, member of RAS oncogene family)
- TKT (transketolase)
- UBC (ubiquitin C)
- RPLP0 (ribosomal protein lateral stalk subunit P0)
- RPL37A (ribosomal protein L37a)
- YWHAE (tyrosine 3-monooxygenase/tryptophan 5-monooxygenase activation protein epsilon)
- RPL9 (ribosomal protein L9)
- GNB1 (G protein subunit beta 1)
- HSP90AA1 (heat shock protein 90 alpha family class A member 1)
- RPL38 (ribosomal protein L38)
- RPL13A (ribosomal protein L13a)
- HDLBP (high density lipoprotein binding protein)
- MORF4L2 (mortality factor 4 like 2)
- DUSP16 (dual specificity phosphatase 16)
- IFI6 (interferon alpha inducible protein 6)
- TBCA (tubulin folding cofactor A)
- PGK1 (phosphoglycerate kinase 1)
- AKR1C2 (aldo-keto reductase family 1 member C2)
- S100A6 (S100 calcium binding protein A6)
- SMAD2 (SMAD family member 2)
- TMSB4X (thymosin beta 4 X-linked)
- DNAJA1 (DnaJ heat shock protein family (Hsp40) member A1)
- RPL34 (ribosomal protein L34)
- CLIP1 (CAP-Gly domain containing linker protein 1)
- PTPRJ (protein tyrosine phosphatase receptor type J)
- CTBP2 (C-terminal binding protein 2)
- RPL31 (ribosomal protein L31)
- HNRNPH1 (heterogeneous nuclear ribonucleoprotein H1)
- TM4SF1 (transmembrane 4 L six family member 1)
- KLF6 (KLF transcription factor 6)
- CANX (calnexin)
- HSPD1 (heat shock protein family D (Hsp60) member 1)
- RRBP1 (ribosome binding protein 1)
- NFAT5 (nuclear factor of activated T cells 5)
- ARIH1 (ariadne RBR E3 ubiquitin protein ligase 1)
- KRT18 (keratin 18)
- MCTP1 (multiple C2 and transmembrane domain containing 1)
- CAVIN1 (caveolae associated protein 1)
- GOLGB1 (golgin B1)
- ECT2 (epithelial cell transforming 2)
- PARP14 (poly(ADP-ribose) polymerase family member 14)

Set: Folic acid_A549
Folic acid perturbation in A549 cell line (Tahoe Therapeutics)
